SELENOH
Homo sapiens, CM4AI KOLF21J CRISPRi Gene Perturbation Atlas, Harmonizome

Up-regulated genes (233):
SLC36A2 RNASEH2A KCNH3 CRYGS SLC2A5 RUNX1 SMAD6 OR1C1 WDR41 POLD2 OR2A1 MAGEA12 MPP4 FOXL3 SPMIP3 AMELX HROB CALHM1 OR2A42 RTL9 OSR2 CA7 TPBGL SLC4A1 GPAA1
TMEM101 COL3A1 BCL11B TNFSF13 IFIT1B H3C13 ARSI GPR84 PRB4 DND1 TSPAN1 CAMTA1 INSM1 TRPM2 PROB1 BTN2A2 OR8D4 PIH1D2 CER1 HES2 HORMAD1 PCP2 PTPRH VWA7 PNMA6F
SNTN THEMIS CD8A SLC25A31 MAB21L2 MSX2 LRRC37A SHC4 GOLGA8M CYTH3 ASB4 OR9Q1 PCDHGA7 SLC8B1 BOLA2 GPRC6A PCLAF LRRC10B CTXND2 LSMEM2 FBXO40 EPX CHL1 TRPM5 CNTN2
CASQ2 CD226 PENK TRIM4 C9orf50 TEX48 GJC2 BCL2L11 FLYWCH1 MS4A3 ANGPT4 CACNA1S ACTL10 RTRAF TNS2 LIPJ GCGR GLUD2 MRPS28 LONRF3 CDH18 GNGT2 MT1A COL20A1 GABRD
GSTA2 DYSF LYVE1 DUOXA1 KRT72 C12orf56 CACNG3 COX6B1 NAT14 SAP30BP NCAPH2 CCR8 TAL2 SAA2 FCRL2 BFSP2 MSMB C19orf53 CNGB3 LRRC32 PLB1 GJA1 JAKMIP2 TAOK3 BPHL
CNPPD1 PRKRIP1 LTB4R2 XKR9 MS4A6E PRB3 DAW1 NPHS2 OR1R1 PGM5 NPPB NR4A3 STMND1 MFAP4 CLNK PKN1 OR2AG2 TLE6 ACY3 TMEM106B CADM3 SIGLEC11 SYCP2 NDP NIPAL4
C19orf84 KCNC2 FAXDC2 BATF ALDH3B1 UNC45A DDN NGB ST18 ZDHHC8 TAS2R43 WDR53 TNFSF18 MGAT5 TBC1D3L GRAP TCN1 AVPR1A PTK6 ST6GALNAC1 KLHL1 MS4A13 LOC124909439 GATA5 KASH5
GALNT15 PATE2 ACER1 MAGEB17 SIX6 ZACN SMIM5 NPAS4 SPINK6 KRTAP5-10 HDAC7 ITGB3 DOK2 DNAH9 MTMR11 TF ZNF670 HBG2 PCP4L1 FNDC8 EML3 MAF DNAI2 CREB3L3 PLA1A
FNDC7 PYGB SRRT BATF2 CEP135 HES3 SLC5A1 ELF4 DNAAF6 WDR38 SLC8A3 FGF17 PLVAP SLC22A1 AHSG CATSPER1 SLX1B ERAP2 FAM149A NKD2 CSNK1A1 NXPE1 RETNLB KLHL35 ASB9
MUC20 FAM90A1 ZRSR2 SMIM35 KLHL41 PLXNC1 ASCL2 DMBX1
